# Tiaprofenic-Acid

Organism: Homo sapiens
Source: Enrichr library LINCS L1000 Chem Pert Consensus Sigs
Set type: genes differentially expressed after treatment with a drug or compound
Resource: https://maayanlab.cloud/sigcom-lincs/#/Download

Up-regulated or higher (246):
A2M, ABAT, ABL1, ACAT2, ACTA2, ADD3, AFP, AK4, ALB, ALDH4A1, ALDH6A1, ANK2, ANKRD6, ANXA3, ANXA6, AP3M2, AQP3, ARHGEF6, ARL6IP1, ATP5F1A, ATP6V0E2, BAMBI, BAX, BBOX1, BGN,
BRD7, BTN3A2, C4BPB, C5AR1, CAAP1, CADPS2, CALD1, CASP10, CCDC28A, CCDC92, CCN2, CCNA1, CCND2, CD320, CD74, CDK14, CEP55, CFLAR, CHI3L2, CHRM3, CIAPIN1, CLDN10, CLU, CNOT4, CNOT7,
COBL, COLGALT2, COQ8A, CPA3, CREB3L2, CSGALNACT1, CST7, CXADR, DAP3, DENND1B, DIO1, DIPK1A, DKK1, DLK1, DMD, DSP, DTL, DYRK3, DZIP3, EIF3A, ELN, ESRRG, FABP4, FABP7, FAIM,
FAM107A, FERMT2, FHL1, FMO3, FNDC3B, FOS, FST, FZD6, G0S2, GALC, GALNT3, GALNT6, GNAQ, GNAS, GNE, GPR171, GPX3, HMGN3, HNMT, HPD, HSPA1A, IARS2, IDO1, IFI44, IFI44L,
IFT74, IKBKE, IQGAP2, ISCU, ITFG1, JAG1, KAT6B, KAZN, KCNJ16, KIF14, KIF20A, KRT14, KRT5, KRT7, LEPROT, LGALS1, LIMCH1, LMO4, LPAR6, LRRN3, LTF, MALT1, MAMLD1, MAOB, MAPK10,
MBD2, MCL1, MED1, MELK, METRN, MICALL1, MLLT3, MRPS18B, MTCH1, NAP1L3, NCALD, NEK2, NFATC3, NFIB, NGRN, NME7, NR2F1, NR2F2, NUCKS1, NUP205, NUSAP1, OLFM1, ORM1, OXA1L, OXCT1,
PALM, PCNA, PCSK1N, PDCD4, PDIA3, PDZK1IP1, PEBP1, PEG3, PERP, PGAM1, PHACTR2, PHLDA1, PIP, PIP5K1B, PLAAT4, PLIN2, PLK2, PNKP, PNMA2, PODXL, PON2, PPOX, PPP2R5E, PRDX3, PRKCQ,
PROM1, PSMD5, PSRC1, PTPN4, PTPRG, PTPRK, RAB21, RAB29, RAB4A, RBM34, RCBTB2, RFX5, RGS1, RGS4, RPS4Y1, RRAGD, RRP12, RUNX3, S100A2, S100A7, SAA4, SAMSN1, SAXO6, SCGB1D2, SCGB2A2,
SDC2, SERPINE2, SGCE, SIX2, SLA, SLC22A4, SLC9A6, SMYD2, SNAPC1, SNTB2, SORBS2, SORL1, SOWAHC, SOX9, SPARCL1, SRGN, STK10, STK17A, STOM, SUPV3L1, SV2B, SYNM, TACSTD2, TAGLN, TBC1D4,
TCN1, TF, TIMM22, TM4SF1, TNFSF10, TOP1, TPK1, TSPAN12, TUBB4B, TUBB6, TYMS, UAP1, UTP14A, VAMP8, VTCN1, WDR7, WFDC1, WWC2, WWTR1, ZWILCH, ZWINT

Down-regulated or lower (243):
MMP3, CEACAM6, ESR1, ID2, AKAP8L, HPGD, EGFR, PLA1A, FOXO1, REX1BD, STAP2, KCNE4, PPM1B, SEMA3B, NPY, SGCB, EMP2, RETREG1, LTBP3, ITPR3, TFF1, SLC16A6, ETS2, SEZ6L2, AKAP8,
ACSL1, CYP3A5, CNPY3, TFF3, DDX39A, EGR3, TNNT1, RPL36AL, KCNJ2, BEX3, CLDN4, DMAC2L, ANG, TPM2, CD81, PRR7, RPS5, PLD3, RABAC1, RAMP1, TIMP3, LPAR1, CAMK2N1, SMYD3, MMP1,
TNFAIP2, GNG11, NT5E, P3H4, SYT1, ID1, PLBD1, EPS8, IL13RA1, ELOVL1, SHB, LY6E, IPO13, NRIP1, SLC12A8, RAB40B, SCNN1A, FXYD3, SHROOM2, EIF1AY, GPR88, TYRP1, GDF15, UGT2B17, LGALS4,
PKN1, GNAI1, CA12, AOC1, CTSH, CYB5A, CST3, PRAME, IRS1, ATP5ME, ENO2, ABCC3, SEMA5A, HDAC9, MGLL, LGALS3, DDX42, PHLDA2, P4HTM, ACSM3, SYBU, SLCO4A1, AMIGO2, MS4A1, CLC,
CHCHD7, KCNS3, SLC67A1, CHMP2A, MSX1, SPATA20, PPBP, MLPH, PASK, CEBPB, HBB, VKORC1, MME, AHNAK2, LTBP1, CA2, EMP1, PRKCZ, YWHAE, FXYD5, SLC27A2, MICAL1, POLR2I, ZNF587, SERPINB6,
GPNMB, FN1, SORBS3, SPAG4, SLC16A5, CRIP1, KCNN2, COL6A1, ASS1, MN1, NR1H3, OPHN1, CALCOCO2, NNMT, PMM1, PPP3CA, KIAA0930, USP6NL, POLR2L, AGR2, APOD, LAMA5, MTCL1, USP12, AAMDC,
HAL, MYO1D, ATP2A2, KRT20, CYBC1, CXCL9, CHST2, LEF1, APLP1, DIP2C, TOX3, GBP2, FZD5, TNFRSF10B, GPX2, ADIRF, PHYH, TMPRSS3, RAB25, PAK1, PER2, TSPO, MINDY1, VCAM1, TMPRSS4,
IRF8, TM2D1, GATA2, NECTIN3, NOTCH1, IGFBP6, CHAC1, HMGA1, NR3C1, ECM1, SMAGP, ZNF146, GAB2, TSPAN4, HMOX1, CXCL13, RGS2, MTMR11, CREG1, ARNT2, MALL, PENK, TMEM158, HCFC1R1, EGR2,
VAT1, CST6, API5, CEACAM5, CD1D, NRGN, FRY, TTC39A, SLC75A1, ANXA9, COL6A2, SCG5, CD9, EXT1, F12, STEAP1, RELB, GPRC5A, EHBP1L1, STK39, ADGRG1, UGT2B15, CSK, RIPOR2, STAT6,
CCND3, SELENOW, TFPI2, YBX3, TIAM1, QPCT, ADCY1, PLEKHM1, CYB5R2, TPST2, NTS, GULP1, SPINT1, NPRL2, SCUBE2, OSR2, S100P, ZDHHC11
